Organism: Homo sapiens
Source: Harmonizome dataset Carcinogenome Chemical Perturbation Carcinogenicity Signatures
Set type: small molecule perturbation
Association: gene-small molecule perturbation associations by differential expression of gene following small molecule perturbation
Measurement: gene expression by L1000 assay

Increased expression (8):
MYLK, HBA1, NR3C1, ADO, DPY19L1, SNAP25, AGR2, KCTD11

Decreased expression (21):
DNM1L, MAPK13, CCDC86, YARS2, KRT14, RXYLT1, CORO1A, LGALSL, KDM3A, PARP2, CMAS, CAPRIN2, NT5DC2, GATC, LMBR1L, CHORDC1, WASHC3, ATP11B, ERGIC2, MED21, ZNF165

Gene list: CRCGN017_MCF10A.TP53.M_24H:B05
DMSO perturbation at 24 h in MCF10A.TP53.M (Carcinogenome)
